# DYNLRB1

Organism: Homo sapiens
Source: CM4AI KOLF21J CRISPRi Gene Perturbation Atlas, Harmonizome

Up-regulated genes (392):
AADAT, ABCA1, ABCD4, ABHD16A, ACAD11, ACSBG1, ACSL1, ACTR1A, ADAMTS4, ADAMTSL3, ADGRF3, ADGRG2, ADGRG5, ADPGK, AGBL2, AK6, ALG5, ANG, ANKAR, ANKRA2, ANKRD34B, ANXA3, AP5M1, APEX1, ARFGAP1,
ARFIP2, ARHGAP1, ARL10, ARL6, ASB2, ASF1A, ASPHD2, ASXL1, ATP2A3, ATP9A, BBS10, BEGAIN, BEST1, BLACAT1, BMPR1B, BST1, BTBD10, C16orf89, C16orf96, C17orf58, C1orf226, C1orf52, C22orf23, C6orf47, C8orf88,
CAT, CCDC175, CCDC28A, CCDC32, CCDC61, CCDC71L, CCDC8, CCN2, CCT2, CD74, CDH26, CDNF, CDPF1, CERS1, CFAP68, CGREF1, CHD1, CHRM2, CLDN15, CLEC2L, CLIP1, CNIH1, CNTFR, COA6, COA7,
COL9A1, COPB2, COQ4, CPEB2, CPNE8, CRYM, CSNK2A3, CSPG5, CUZD1, CYB561A3, CYBRD1, CYLD, CYP27C1, CYP46A1, DBNL, DDAH2, DDX51, DELE1, DEUP1, DIO1, DLG4, DNAI4, DNAJC30, DPP4, DRAM1,
DTNBP1, DUSP11, DYNC2LI1, ECHDC3, EFHC2, EGFL8, EIF4EBP3, ELOVL4, ELP5, ELP6, EPS8L2, ERCC3, ERICH2, ERO1A, ESPL1, FAM124B, FAM20B, FAM221A, FAM89B, FANCE, FBXO32, FBXO42, FMN1, FOXO3B, FYTTD1,
GALC, GALNT12, GAS2, GBE1, GEMIN8, GGA1, GLIPR2, GMPS, GNB5, GPR107, GPSM2, GRPEL1, GRPEL2, GSDMD, GTF2A1L, GTF2H2C, GUCY1A2, GXYLT1, H2AC25, H3C6, HACL2, HECTD2, HEXB, HIC2, HK2,
HLA-F, HMGN4, HMOX2, HS3ST3B1, HSPB1, IFT56, IFT88, IL20RA, INPP5E, INPPL1, INTS14, INTS5, IQCE, IRS2, ISM1, KCNJ11, KCNJ13, KCNQ1, KDM4D, KIAA0319, KIAA1586, KIF26B, KRT18, L3HYPDH, LAMA4,
LAMA5, LANCL2, LDHD, LEAP2, LEPR, LGALS3, LHPP, LNX1, LPGAT1, LRATD2, LRRC19, LRRC28, LRRC34, LUC7L3, LURAP1, LYST, LZIC, MAFB, MAGEL2, MAMDC2, MAP3K13, MAP9, MATN2, MBTPS1, MED10,
MEGF10-DT, MELTF, MESP1, MGAT5, MIA3, MIPOL1, MOGS, MORN2, MRPL49, MRPS14, MRPS18A, MRPS18B, MTLN, MTO1, MTPAP, MUL1, MYG1, NAA15, NADSYN1, NAGA, NAP1L2, NAP1L5, NBPF12, NFS1, NMT2,
NOL12, NPTXR, NRAS, NRCAM, NSMCE3, NTS, NUDT8, NUFIP1, ORMDL2, OTOG, P3H1, P4HA3, PALB2, PAN2, PCDH10, PCDHA10, PCDHB6, PCDHGA6, PCGF5, PDCL, PDE6B, PEX1, PGBD1, PGS1, PHYH,
PIGB, PIGC, PIK3AP1, PITPNM2, PKD1L2, PLCD1, PLPP6, PLPPR2, POC1A, POLD1, POLD3, PPFIA4, PPP1R15A, PPP1R1A, PROB1, PTRH1, PUS7L, PWWP3B, PXK, PYY, RAB27A, RAB29, RAB3D, RABL2B, RAD23B,
RAD54B, RBAK, REEP6, REP15, REXO1, RGP1, RGPD8, RHOBTB1, RHOT1, RIC1, RNF123, RNF146, RNF43, RPH3AL, RRP8, RTL8B, RTN2, RUSF1, SACK1F, SAMD13, SAMSN1, SCAP, SEC13, SERPINB1, SHISA2,
SHISAL1, SHTN1, SIGIRR, SLC11A2, SLC25A19, SLC25A43, SLC30A8, SLC35A5, SLC3A2, SLC67A1, SLFN13, SMAD6, SMTN, SMYD2, SMYD4, SNAP23, SNTG1, SNX2, SOCS3, SORD, SPDYE1, SPICE1, SPIN2A, SPIRE2, SPNS1,
SPPL2B, SPPL3, SRSF8, SSC4D, ST3GAL3, STAG3, STX10, STX12, SULF2, SUPT7L, SYT17, TBC1D7-LOC100130357, TBCB, TBK1, TEFM, TFAP4, THAP2, TMEM208, TMEM47, TNFAIP3, TNFRSF10D, TRAF1, TRAF6, TRIM16, TRIM23,
TRIM34, TRIM35, TRIM62, TTC23L, TTC8, UAP1, UBA1, UBE4A, UBIAD1, UHRF2, USF2, UTP23, VEGFA, VIPR2, WBP2, WDR53, WDR72, WDR75, WDR83, XKR9, YIPF3, ZBTB41, ZFP82, ZFPM1, ZNF224,
ZNF256, ZNF286A, ZNF579, ZNF605, ZNF616, ZNF623, ZNF644, ZNF664-RFLNA, ZNF704, ZNF707, ZNF709, ZNF713, ZNF789, ZNF800, ZNF880, ZNG1C, ZP3
